Set: ARG-CSC-91
Species: Homo sapiens
Database: Enrichr library LINCS L1000 Chem Pert Consensus Sigs
Set type: genes differentially expressed after treatment with a drug or compound
Resource: https://maayanlab.cloud/sigcom-lincs/#/Download

Up-regulated or higher (248):
CCL19, RTN1, TACSTD2, BIK, CARD10, DSP, PHLDA1, DEGS1, HSPB8, F2RL1, ERI2, EPB41L4B, AKAP12, HMGCS2, PID1, PTGER2, AIMP2, PGAM1, TIMM13, SPINT1, EIF1AY, NPTX1, DDX3Y, UCK2, GALNT11,
FRZB, GPNMB, EPB41L1, PEG3, CTSA, ZNF512B, ISL1, TPM4, TBC1D30, ESYT1, DCN, PPP1R16B, SLC25A24, TFB2M, STAR, TBC1D4, DHRS11, CALB1, TFRC, CTPS1, SLC61A1, EXO1, NOP16, ANXA3, KAZN,
SNRPD1, BTBD3, TCF21, MANSC1, CCNE2, UMPS, KDM5D, RRS1, TMSB15A, SETD6, CCN2, UBE2N, OLFM4, URB2, ABCC5, IGF2BP3, HSPA8, HOXC6, CXCL12, DHRS2, CCL21, AGPAT5, DUSP5, DAXX, ESRP2,
NDUFC1, PRKAR2B, LYZ, CTSW, SLC25A32, NID1, SOX11, MYH11, RAP1GAP2, RAPGEF5, SPTSSA, SPON2, DTL, SPRY2, PUF60, TARP, CDC25A, VANGL1, SH3BP4, CYCS, RBP1, PLK2, HHEX, SLC44A4, MRPS2,
CCN1, TGFBR2, PDGFRA, ATP11B, CRISP3, AMOTL2, PRDX2, NEFM, LY6E, PDE9A, P3H2, KIF5C, SERPINA5, PDLIM5, ZDHHC6, FCER1A, SLC6A14, CAMSAP2, SPOCK1, PAK2, TUBB6, XYLT1, ACTG2, CDC7, TUBB2A,
RPS4Y1, EPCAM, SMS, CX3CL1, ALDH1B1, COLEC11, DUSP6, C2CD2, TRIB2, AZGP1, COL10A1, SLC25A13, TNFRSF21, KCNK1, KRT23, FGF13, AOX1, CHMP6, MGAT4B, APOB, LAPTM4B, S100P, HDHD5, PDLIM2, SUCLG2,
TMEM45A, CYP3A5, PCSK1N, FILIP1L, RAI2, STK10, CXCL14, MAPK13, EIF5A, DUSP7, KRT18, COL14A1, FGF9, ID4, DFFB, LGR4, RNF128, MARCKSL1, MMP12, TSPAN8, TM4SF1, HPGD, ERG, VCAM1, NDUFAB1,
HPD, PNMA1, ALCAM, KRT19, MCAM, GUCY1A1, WNT5A, UQCRFS1, PPIF, TNNT1, E2F2, CD200, FASTKD4, F12, LGR5, PLN, NPTX2, GGCT, C7, FZD1, CDC45, HGF, KRT8, LSM5, PLK1,
DLK1, USP13, GREM1, ATP5F1D, CANT1, CNN1, TAGLN, KCNK5, CRABP2, OGN, ATP1B3, ALDOB, PIMREG, RALGAPA1, HYAL1, COCH, ZFPM2, GTPBP8, IARS2, LAMP5, SOSTDC1, PTGER3, TYROBP, PTS, TOX3,
QPRT, MXRA7, WSB2, BMP4, HS3ST1, POGLUT2, MAP3K5, HSD11B2, EEF1A2, APOA1, BAZ1A, RRM2, MATN2, YWHAB, ENOPH1, DES, PFDN4, ISOC1, PROM1, OSBPL10, MYBL1, CDS1, RAB25

Down-regulated or lower (237):
ACKR3, ACP6, ACSL1, ACSL3, ADH5, ADM, AK4, AKAP8L, AKR1C1, AKR1C2, AKR1C3, ALDH1A1, ANXA1, AP1S2, AP2B1, APOLD1, AQP9, ASNS, ATF3, ATF4, ATP1A2, BASP1, BCAT1, BCL6, BLVRB,
BSG, BTG2, C2, C5AR1, CA12, CACNA2D2, CALCOCO2, CALM3, CASP10, CAST, CAV1, CBS, CCL18, CCPG1, CD14, CD163, CD4, CD86, CD99, CDK2AP2, CDK5RAP3, CDKN1B, CEBPB, CES1, CETN2,
CFB, CHAC1, CIAO3, CLEC2B, CLIC4, CNPY3, COG5, COL5A2, CP, CPM, CREB1, CSF3R, CTSS, CXCL10, CYP1B1, CYP27A1, DAPK1, DDIT3, DDIT4, DEPP1, DLD, DMXL2, DNTT, DYNC1H1, ELOVL5,
ENO2, ETNPPL, F8, FABP7, FCGRT, FKBP11, FLOT1, FN1, FOXJ3, FPR1, FTH1, G6PD, GABARAPL1, GANAB, GBP2, GFAP, GLA, GLUL, GM2A, GOLPH3L, GPM6B, GRAMD2B, HBP1, HERPUD1, HMGCL,
HMOX1, HSPA6, HUWE1, IFT20, IGBP1, IKZF1, IL1A, IRS2, ITGAX, ITGB4, KCNJ2, KDM3A, KIF1B, KLF9, KLHL24, LMO3, LPIN1, LTA4H, MAGED1, MAOA, MAP1LC3B, MARCKS, MCOLN1, MERTK, MKNK1,
MLLT3, MPP1, MRPS16, MZB1, NAMPT, NBPF10, NCF2, NFE2L1, NFIL3, NOP53, NOTCH2NLA, NPC1, NPL, NR3C1, NRCAM, NSDHL, NTS, NUCKS1, NUMB, NUPR1, OAZ2, OGA, OGT, OLFML2A, OPTN,
OS9, OSBPL9, P4HA1, PDIA6, PELI1, PER1, PFKM, PGD, PGGHG, PHGDH, PJA2, PLAG1, PLD3, PLEKHO2, PLIN1, PLPBP, PLTP, PMAIP1, PNRC1, POLR2J, POPDC3, PRDX1, PRKCH, PSAP, PSAT1,
PSIP1, PTX3, RAD23B, RCBTB2, RIOK3, RIPOR2, RMND5A, RRBP1, RXRA, S100A12, S100A9, SAT1, SCRG1, SEC14L1, SEL1L, SLAMF1, SLC15A2, SLC16A1, SLC1A3, SLC2A5, SLC38A1, SLC7A11, SMC1A, SOD2, SSR4,
ST3GAL5, ST6GALNAC2, TCEA1, TES, TKT, TLR4, TMBIM1, TMED10, TMEM140, TMEM59, TNFAIP2, TNFRSF10B, TP63, TPD52, TRAM1, TREM1, TSC22D3, TSPAN3, TUT7, TWIST1, TXNDC9, TXNIP, UBXN7, UCHL1, UPF3B,
VAMP5, VEGFC, VNN2, VSIG4, WDTC1, WSB1, ZEB1, ZNF264, ZNF395, ZNF586, ZNF91, ZSCAN18
